LJP005 BT20 24H-neratinib-10
Homo sapiens, Enrichr library LINCS L1000 Chem Pert

Set type: genes differentially expressed after treatment with a drug or compound
Resource: https://clue.io/

Up-regulated or higher (22):
ABHD4, CLU, FADS1, FDFT1, FPR1, GLUL, HCK, HMGCS1, HMOX1, IFI30, MMP3, MSLN, NKX3-1, OLFM1, SC5D, SCD, SLC7A11, SQLE, STXBP1, TBC1D9, TMT1A, TSC22D3

Down-regulated or lower (34):
SPRR1B, FSCN1, TMEM45A, IER3, CAV2, CDC20, COPS3, GLS, PERP, MMP12, COCH, RNF128, AMIGO2, FABP7, H4C3, S100A7, H2AX, IARS2, ZFP36L1, ADI1, SFRP1, TUBB2A, FABP5, ENO1, CD24,
CTSC, NRIP1, PLAGL1, CD200, CDC25A, HPGD, FOSL1, KRT6B, SLC2A1
